Organism: Homo sapiens
Source: Enrichr library LINCS L1000 Chem Pert
Set type: genes differentially expressed after treatment with a drug or compound
Resource: https://clue.io/

Up-regulated or higher (92):
- ABHD4 (abhydrolase domain containing 4, N-acyl phospholipase B)
- ADD3 (adducin 3)
- ANK3 (ankyrin 3)
- ANKRD10 (ankyrin repeat domain 10)
- ANKRD36B (ankyrin repeat domain 36B)
- AQP3 (aquaporin 3 (Gill blood group))
- ARHGEF12 (Rho guanine nucleotide exchange factor 12)
- AZGP1 (alpha-2-glycoprotein 1, zinc-binding)
- BIK (BCL2 interacting killer)
- BTG1 (BTG anti-proliferation factor 1)
- CALCOCO1 (calcium binding and coiled-coil domain 1)
- CAST (calpastatin)
- CCDC28A (coiled-coil domain containing 28A)
- CCL21 (C-C motif chemokine ligand 21)
- CCNG2 (cyclin G2)
- CD46 (CD46 molecule)
- CD59 (CD59 molecule (CD59 blood group))
- CDKN1B (cyclin dependent kinase inhibitor 1B)
- CYFIP2 (cytoplasmic FMR1 interacting protein 2)
- CYTH1 (cytohesin 1)
- DEPP1 (DEPP autophagy regulator 1)
- EIF4B (eukaryotic translation initiation factor 4B)
- ELF3 (E74 like ETS transcription factor 3)
- ERBB3 (erb-b2 receptor tyrosine kinase 3)
- ERBB4 (erb-b2 receptor tyrosine kinase 4)
- FAM8A1 (family with sequence similarity 8 member A1)
- FOLR1 (folate receptor alpha)
- FOXN3 (forkhead box N3)
- FOXO4 (forkhead box O4)
- GABARAPL2 (GABA type A receptor associated protein like 2)
- GARRE1 (granule associated Rac and RHOG effector 1)
- GATM (glycine amidinotransferase)
- GLUL (glutamate-ammonia ligase)
- GPR137B (G protein-coupled receptor 137B)
- GULP1 (GULP PTB domain containing engulfment adaptor 1)
- HBP1 (HMG-box transcription factor 1)
- HECA (HECA ribonucleoprotein granule regulator)
- HES1 (hes family bHLH transcription factor 1)
- HNMT (histamine N-methyltransferase)
- HSD17B11 (hydroxysteroid 17-beta dehydrogenase 11)
- IFITM1 (interferon induced transmembrane protein 1)
- IL1R1 (interleukin 1 receptor type 1)
- INPP4B (inositol polyphosphate-4-phosphatase type II B)
- IRS1 (insulin receptor substrate 1)
- IRS2 (insulin receptor substrate 2)
- ITGBL1 (integrin subunit beta like 1)
- ITM2B (integral membrane protein 2B)
- KCNJ8 (potassium inwardly rectifying channel subfamily J member 8)
- KLF9 (KLF transcription factor 9)
- KLHDC2 (kelch domain containing 2)
- KLHL24 (kelch like family member 24)
- KRAS (KRas proto-oncogene, GTPase)
- LGALS8 (galectin 8)
- LMBRD1 (LMBR1 domain containing 1)
- LTBP1 (latent transforming growth factor beta binding protein 1)
- LXN (latexin)
- MAN2A1 (mannosidase alpha class 2A member 1)
- MVP (major vault protein)
- MYLIP (myosin regulatory light chain interacting protein)
- N4BP2L1 (NEDD4 binding protein 2 like 1)
- NBR1 (NBR1 autophagy cargo receptor)
- NEAT1 (nuclear paraspeckle assembly transcript 1)
- NEDD4L (NEDD4 like E3 ubiquitin protein ligase)
- PDGFD (platelet derived growth factor D)
- PIK3IP1 (phosphoinositide-3-kinase interacting protein 1)
- PITPNC1 (phosphatidylinositol transfer protein cytoplasmic 1)
- PLAAT4 (phospholipase A and acyltransferase 4)
- PLVAP (plasmalemma vesicle associated protein)
- PMEL (premelanosome protein)
- POLR1D (RNA polymerase I and III subunit D)
- PRKAR1A (protein kinase cAMP-dependent type I regulatory subunit alpha)
- RALGDS (ral guanine nucleotide dissociation stimulator)
- RBM47 (RNA binding motif protein 47)
- RPS4Y1 (ribosomal protein S4 Y-linked 1)
- RTN2 (reticulon 2)
- SAT1 (spermidine/spermine N1-acetyltransferase 1)
- SCNN1A (sodium channel epithelial 1 subunit alpha)
- SELENBP1 (selenium binding protein 1)
- SELENOP (selenoprotein P)
- SGK1 (serum/glucocorticoid regulated kinase 1)
- SNHG32 (small nucleolar RNA host gene 32)
- SOCS2 (suppressor of cytokine signaling 2)
- SOS2 (SOS Ras/Rho guanine nucleotide exchange factor 2)
- SOX4 (SRY-box transcription factor 4)
- TMT1A (thiol methyltransferase 1A)
- TPP1 (tripeptidyl peptidase 1)
- TSC22D3 (TSC22 domain family member 3)
- UBE2B (ubiquitin conjugating enzyme E2 B)
- VPS13C (vacuolar protein sorting 13 homolog C)
- WDTC1 (WD and tetratricopeptide repeats 1)
- YPEL5 (yippee like 5)
- ZNF91 (zinc finger protein 91)

Down-regulated or lower (88):
- ACTN1 (actinin alpha 1)
- AK4 (adenylate kinase 4)
- ATP1B1 (ATPase Na+/K+ transporting subunit beta 1)
- AXL (AXL receptor tyrosine kinase)
- CAVIN1 (caveolae associated protein 1)
- CCND2 (cyclin D2)
- CCT2 (chaperonin containing TCP1 subunit 2)
- CDC25A (cell division cycle 25A)
- CDC45 (cell division cycle 45)
- CDC6 (cell division cycle 6)
- CDK4 (cyclin dependent kinase 4)
- CETN2 (centrin 2)
- COTL1 (coactosin like F-actin binding protein 1)
- CSE1L (chromosome segregation 1 like)
- CSRP1 (cysteine and glycine rich protein 1)
- CYB561 (cytochrome b561)
- DKC1 (dyskerin pseudouridine synthase 1)
- DTL (denticleless E3 ubiquitin protein ligase adapter)
- EIF5A (eukaryotic translation initiation factor 5A)
- ENO1 (enolase 1)
- ETV5 (ETS variant transcription factor 5)
- FASN (fatty acid synthase)
- FEN1 (flap structure-specific endonuclease 1)
- FLNA (filamin A)
- FOSL1 (FOS like 1, AP-1 transcription factor subunit)
- G6PD (glucose-6-phosphate dehydrogenase)
- GAL (galanin and GMAP prepropeptide)
- HBEGF (heparin binding EGF like growth factor)
- HPRT1 (hypoxanthine phosphoribosyltransferase 1)
- HSP90AB1 (heat shock protein 90 alpha family class B member 1)
- HSPA8 (heat shock protein family A (Hsp70) member 8)
- HSPD1 (heat shock protein family D (Hsp60) member 1)
- IFIT1 (interferon induced protein with tetratricopeptide repeats 1)
- IRAK1 (interleukin 1 receptor associated kinase 1)
- KDELR3 (KDEL endoplasmic reticulum protein retention receptor 3)
- KRT18 (keratin 18)
- LAGE3 (L antigen family member 3)
- LAPTM4B (lysosomal protein transmembrane 4 beta)
- LIMCH1 (LIM and calponin homology domains 1)
- LOC100505650
- MARS1 (methionyl-tRNA synthetase 1)
- MBOAT7 (membrane bound acylglycerophosphatidylinositol O-acyltransferase MBOAT7)
- MCM10 (minichromosome maintenance 10 replication initiation factor)
- MCM2 (minichromosome maintenance complex component 2)
- MCM3 (minichromosome maintenance complex component 3)
- MCM6 (minichromosome maintenance complex component 6)
- MICAL2 (microtubule associated monooxygenase, calponin and LIM domain containing 2)
- MRPL12 (mitochondrial ribosomal protein L12)
- MYBL2 (MYB proto-oncogene like 2)
- NOLC1 (nucleolar and coiled-body phosphoprotein 1)
- NOP56 (NOP56 ribonucleoprotein)
- P4HB (prolyl 4-hydroxylase subunit beta)
- PDXK (pyridoxal kinase)
- PGM1 (phosphoglucomutase 1)
- PLOD2 (procollagen-lysine,2-oxoglutarate 5-dioxygenase 2)
- PNP (purine nucleoside phosphorylase)
- PPARG (peroxisome proliferator activated receptor gamma)
- PSAT1 (phosphoserine aminotransferase 1)
- PSMD2 (proteasome 26S subunit ubiquitin receptor, non-ATPase 2)
- PYCR1 (pyrroline-5-carboxylate reductase 1)
- RANBP1 (RAN binding protein 1)
- RFC2 (replication factor C subunit 2)
- RFC4 (replication factor C subunit 4)
- RRM2 (ribonucleotide reductase regulatory subunit M2)
- RTN1 (reticulon 1)
- S100A6 (S100 calcium binding protein A6)
- SCD (stearoyl-CoA desaturase)
- SDF2L1 (stromal cell derived factor 2 like 1)
- SEH1L (SEH1 like nucleoporin)
- SERPINA1 (serpin family A member 1)
- SFN (stratifin)
- SLC43A3 (solute carrier family 43 member 3)
- SLPI (secretory leukocyte peptidase inhibitor)
- SNX10 (sorting nexin 10)
- SRM (spermidine synthase)
- STRA13
- SUB1 (SUB1 regulator of transcription)
- TARS1 (threonyl-tRNA synthetase 1)
- TFRC (transferrin receptor)
- TMEM109 (transmembrane protein 109)
- TPM1 (tropomyosin 1)
- TRAPPC3 (trafficking protein particle complex subunit 3)
- TRIP13 (thyroid hormone receptor interactor 13)
- TUBB6 (tubulin beta 6 class V)
- TUBG1 (tubulin gamma 1)
- TYMS (thymidylate synthetase)
- VBP1 (VHL binding protein 1)
- XIST (X inactive specific transcript)

Gene set: LJP006 BT20 24H-GSK-2126458-0.12
